Set: Cabozantinib (S-malate)_SW 1088
Species: Homo sapiens
Database: Harmonizome dataset Tahoe Therapeutics Tahoe 100M Perturbation Atlas
Description: Cabozantinib (S-malate) perturbation in SW 1088 cell line (Tahoe Therapeutics)
Set type: drug perturbation
Association: gene-drug perturbation associations by differential expression of gene following drug perturbation
Measurement: gene expression by RNA-seq

Increased expression (100):
HLA-B, TENT5A, ELL2, COL6A3, ADM, NCOR2, HLA-A, EPS8, EPAS1, HLA-C, LOC112694756, BBS9, AOPEP, ITGA5, NUMA1, GPC6, RNF145, FTL, MMAB, FAM13A, EIF1, XPO1, RPL35A, RICTOR, RAD51B,
NKD1, ERO1A, PPP1R12B, NHS, FOXJ3, SLC38A2, APP, CELF1, TENT2, SGIP1, SLC2A1, SF3B1, TRA2A, NAV2, MBNL1, PRELID2, MBNL2, MED15, N4BP2L2, NRXN3, PARD3, COG5, GSE1, ZNF638, TPT1,
NDRG1, GGT7, AP3S1, AHDC1, KIF13A, SETD5, DST, TGFB1, TBC1D22A, AFF1, RPL11, ANKRD17, PDGFRB, SRRM2, RPS19, SNAP25, HNRNPC, IGF2R, PGK1, VEGFA, PDE4D, EIF5B, VMP1, FNIP1, PLEC,
ZMIZ1, BNIP3, NF1, FMNL2, OGA, WDR26, KIF16B, NAMPT, GNAI3, ZC3H13, B2M, BACE2, RAB6A, KYNU, SNX9, EIF4H, ZBTB20, MORF4L1, DSCAM, NEDD4L, NFE2L1, LARS1, AP1G1, ZCCHC7, RSL1D1

Decreased expression (100):
VIM, HSPA5, GAPDH, CXCL8, FN1, ENO1, TMSB10, LOX, MT2A, POTEF, FNDC3B, ZC3HAV1, F3, LDHA, ERRFI1, UBC, MAP1B, PLOD2, IGFBP3, SDC4, COL1A2, SERPINE2, CALU, TPM4, TRIO,
ERC2, CDH13, IL6, TIMP3, HSP90B1, AHNAK, SERPINE1, ANXA5, PPFIBP1, DCBLD2, SEC31A, HSP90AB1, SEPTIN7, HYCC1, CLTC, CANX, PTMA, TMEM158, SPAG9, MAP4K4, FAM3C, HMGA2, SEC24D, VCL, ARID4B,
PHLDA1, SLC4A7, SEC61G, CCNI, HS2ST1, GRB10, HDLBP, SOD2, TXNIP, ITGA3, JUN, FLNB, ITGA2, LAMC1, TFPI, FEZ2, CD44, ZNF207, PTPN12, STK17A, CDK6, MTPN, CALR, PALM2AKAP2, MYO10,
GNAS, SEMA3A, CENPF, TLN1, SEC23A, IARS1, GLS2, TEAD1, TUBA1B, ECE1, WTAP, ARPC2, SPRED2, AGAP1, PKM, DDX5, PDIA3, IFIT3, SMURF1, CUL4B, PRSS23, GNAQ, IPO7, PTGES2, MSN
